Organism: Homo sapiens
Source: Harmonizome dataset LINCS L1000 CMAP Signatures of Differentially Expressed Genes for Small Molecules
Set type: small molecule perturbation
Association: gene-small molecule associations by differential expression of gene following small molecule perturbation
Measurement: gene expression by L1000 assay

Increased expression (88):
1060P11.3, AARS1, ADM, AREG, ARHGEF2, ASNS, ASPN, ATF3, ATF4, BEX4, CAMK2N1, CD55, CEACAM6, CEBPB, CLIC4, COL6A3, DDIT3, DDIT4, DEPTOR, DLD, DSP, EGR1, EGR2, EGR3, ETS2,
EZR, FHL2, FLNB, FOSB, FOSL1, GADD45A, GARS1, GEM, H1-0, HERPUD1, HOXB2, IARS1, IER3, IFRD1, IPO13, JCHAIN, JUN, KLF4, KRT6A, KRT6B, LAMB3, LDLR, LUM, MAFF, MAN1A1,
MARS1, MCL1, NFIL3, NT5E, PER1, PHGDH, PHLDA1, POPDC3, PPP1R15A, PRNP, PSAT1, PYGB, RAB25, RIPK2, RRAS2, S100A14, S100P, SARS1, SIK1, SLC1A1, SLC38A2, SLC3A2, SLC7A5, SNAI2, STC2,
STEAP1, TAF1D, TARS1, THBS2, TPBG, TRIB3, TXNIP, VEGFA, WARS1, XBP1, YARS1, ZFAND1, ZFP36

Decreased expression (48):
- AKAP12 (A-kinase anchoring protein 12)
- ATP6V0E2 (ATPase H+ transporting V0 subunit e2)
- AURKA (aurora kinase A)
- BARD1 (BRCA1 associated RING domain 1)
- BIRC5 (baculoviral IAP repeat containing 5)
- CCNA2 (cyclin A2)
- CDC25A (cell division cycle 25A)
- CDC42 (cell division cycle 42)
- CDH2 (cadherin 2)
- CDK6 (cyclin dependent kinase 6)
- CHMP2A (charged multivesicular body protein 2A)
- CLU (clusterin)
- COPS7A (COP9 signalosome subunit 7A)
- CRIM1 (cysteine rich transmembrane BMP regulator 1)
- CTSZ (cathepsin Z)
- CXCL14 (C-X-C motif chemokine ligand 14)
- CYP4B1 (cytochrome P450 family 4 subfamily B member 1)
- DCXR (dicarbonyl and L-xylulose reductase)
- DKK1 (dickkopf Wnt signaling pathway inhibitor 1)
- FABP7 (fatty acid binding protein 7)
- FOLR1 (folate receptor alpha)
- GLIPR1 (GLI pathogenesis related 1)
- GNA11 (G protein subunit alpha 11)
- GNG11 (G protein subunit gamma 11)
- GRWD1 (glutamate rich WD repeat containing 1)
- H2AX (H2A.X variant histone)
- IRX5 (iroquois homeobox 5)
- LYRM1 (LYR motif containing 1)
- NACC2 (NACC family member 2)
- PDGFA (platelet derived growth factor subunit A)
- PDZK1 (PDZ domain containing 1)
- PUDP (pseudouridine 5'-phosphatase)
- RBMS1 (RNA binding motif single stranded interacting protein 1)
- RHOBTB3 (Rho related BTB domain containing 3)
- RPA3 (replication protein A3)
- SAC3D1 (SAC3 domain containing 1)
- SCAND1 (SCAN domain containing 1)
- SLPI (secretory leukocyte peptidase inhibitor)
- SORL1 (sortilin related receptor 1)
- TAGLN (transgelin)
- TENT5A (terminal nucleotidyltransferase 5A)
- TGFBR2 (transforming growth factor beta receptor 2)
- TGOLN2 (trans-golgi network protein 2)
- TIMP3 (TIMP metallopeptidase inhibitor 3)
- TNFSF10 (TNF superfamily member 10)
- TNS1 (tensin 1)
- TRIB2 (tribbles pseudokinase 2)
- UBE2S (ubiquitin conjugating enzyme E2 S)

Gene list: BRD-K64642496_-666_SW620_6.0_h_40.0_um
